Gene list: CPC006 U937 6H-BRD-K81473043-0.35
Species: Homo sapiens
Database: Enrichr library LINCS L1000 Chem Pert
Set type: genes differentially expressed after treatment with a drug or compound
Resource: https://clue.io/

Up-regulated or higher (97):
FOXC2, AGPAT5, ADCYAP1, HUNK, ALG8, PNLIPRP2, REEP4, ANKRD12, BSPRY, ZW10, ST3GAL6, CHMP7, NPHP4, PHKA1, HNRNPH2, CA3, ZNF451, IDUA, AKAP8L, MELK, P2RY14, LAP3, PMP22, USP15, HSP90B1,
IGHM, XK, HSPH1, GMFB, CSK, COPS7B, PMPCA, CEP76, CHAF1B, EDEM1, NUDT9, EPS8, IL16, AASS, ABCC6, NRXN2, CPSF4, CDH8, JMJD7, ALDH1A2, IL17RC, PRKCI, CLEC16A, IDH3A, CYP2E1,
MPZL1, NREP, INTS9, MTHFD2, CCNC, NOX4, NR2F6, RARB, CEP104, EBNA1BP2, HSPA1L, TJAP1, YRDC, CUL9, KCNK5, CILP, ZNF586, RBCK1, ITGB3, COPS7A, MAN2B1, ITGA8, TMEM230, COPS8, FAM234B,
CDC14B, TAF4, ESR1, ITGBL1, PPM1H, GRK6, ENPP1, PHGDH, REEP5, MVB12B, PTK2B, CCL22, P2RY2, TBC1D1, NFIB, DICER1, BTD, PCMT1, AKAP9, CAPRIN1, PPIA, NPBWR2

Down-regulated or lower (89):
AHCYL2, AMZ2, ANGPT2, ASAP3, ASF1B, ASGR2, ASMT, ATF7IP, ATP2B2, ATP2C1, ATXN7L1, BCLAF1, BCR, BMP2K, BNIP3L, BRCA2, CACNB1, CACYBP, CAMK2A, CCDC85C, CCHCR1, CCN2, CD4, CD68, CDC27,
CHAT, CHD3, CHTOP, CIB2, CMPK1, COBLL1, CPNE6, CYP3A43, DDR1, DEPDC5, ERN1, ETF1, ETV6, FKBP4, GATA3, GFRA2, GNA11, HLA-DRA, HMG20B, HTR3A, ID2, IGFBP3, IKBKE, IL1R1, MNAT1,
NIPSNAP1, NPRL2, NQO2, NRAS, NRG1, PIN1, PLXNA1, POLR1HASP, PPP1R17, SIKE1, SIRAL2, SLC22A1, SMNDC1, SNTB2, SPEN, SSTR3, TMEM97, TNFRSF4, TRIB1, TSR3, UTP25, XBP1, ZNF783, ZNF79, ZNF839,
ZNF84, ZNF93, ZNHIT1, ZNHIT2, ZNHIT3, ZNHIT6, ZNRF4, ZP2, ZPBP, ZRSR2, ZSCAN12, ZSCAN16, ZYX, ZZEF1
